Gene set: Glyburide-1500 mg/kg in CMC-Rat-Heart-1d
Species: Rattus norvegicus
Database: Enrichr library DrugMatrix
Set type: genes differentially expressed in rat or human cells and tissues after a compound
Resource: https://ntp.niehs.nih.gov/drugmatrix/

Up-regulated or higher (281):
Acaa2, Acadl, Acadm, Acads, Acadvl, Acat1, Ackr3, Acox1, Acp2, Actn2, Adprhl1, Auh, Agrn, Aifm1, Akr1b1, Alas2, Aldh6a1, Ankrd10, Anp32a, Ap1s2, Ap2m1, Ap3m1, Arfrp1, Arhgap21, Armcx3,
Atp1b1, Atp5f1a, Atp5f1c, Atp5mc3, Atp5pb, Atp5po, Babam2, Bckdhb, Bckdk, Bles03, Bpnt1, Brox, Bzw2, C17h6orf62-ps1, C1h19orf12, Canx, Casq2, Cav1, Ccdc141, Ccdc80, Cd1d1, Cd36, Cd63, Cd74, Cdc42,
Cdipt, Cept1, Cisd1, Clpx, Clybl, Coq10a, Coq3, Cox18, Cox5a, Cox6a2, Cox7b, Cpd, Cpt1b, Cpt2, Cs, Cul3, Cycs, Dcn, Ddit4l, Derl1, Dhrs11, Dhrs7c, Dlat, Doc2g, Dock9,
Dpagt1, Dsp, Dus1l, Dusp7, Echs1, Egln3, Eif4e, Emc10, Enpep, Ephx2, Fam89b, Fibp, Fitm2, Fth1, Fyco1, Fyttd1, G3bp2, Git2, Gja1, Gja5, Glod5, Gnb1, Gpc1, Gpx3, Gria2,
Gspt1, Gstp1, Gyg1, Gypc, Hadh, Hadhb, Herpud1, Higd2a, Hnrnpa1, Hrc, Hspb6, Hspb8, Idh3g, Inpp5j, Ip6k1, Itm2c, Ivd, Jade1, Jam2, Kat2b, Klc1, Klf9, Lamp1, Ldb3, Ldha,
Ldhal1, Ldhb, LOC100125365, Luc7l2, Lypla2, Man2c1, Mapt, Marchf6, Mavs, Mdh1, Mdh2, Mfn1, Mfn2, Mlip, Mlycd, Mmp15, Mmrn2, Mob4, Mrfap1, Mrpl43, Mrps9, Mtus1, Mybpc3, Myh9, Mylk3,
Mypn, Ncoa1, Ndrg4, Ndufb10, Nedd4, Nedd8, Nek7, Nexn, Nit2, Nploc4, Nptxr, Nudt4, Ola1, Oprm1, Oxr1, P4hb, Pcca, Pccb, Pcmtd2, Pde4dip, Pdia3, Pdk1, Pdk2, Pdp1, Pecam1,
Penk, Pex39, Pfkm, Pgk1, Pi4ka, Pitpnb, Pkig, Plk2, Pln, Plpp3, Pmpca, Pnrc1, Pole4, Popdc2, Ppp1cb, Ppp1cc, Ppp2cb, Ppp3ca, Prdx2, Prkar1a, Prkar2a, Prph, Psmc2, Psmc5, Psmd11,
Psmd12, Psme4, Ptpa, Puf60, Pyroxd2, Ramp2, Rasa1, Rb1, Rbpms2, Rcan2, Retsat, Rgs5, Rhoa, Rmnd5a, Rnf10, Rps19, Rrad, Rrp7a, Rtl8a, Rxrg, Schip1, Sctr, Sdcbp, Sdhb, Sec31a,
Selenbp1, Selenow, Serf2, Shank3, Slain2, Slc12a7, Slc20a2, Slc25a20, Slc25a3, Slc25a4, Slc38a2, Sln, Smpd1, Sod1, Spag9, Sparcl1, Srrm2, Srsf11, St3gal5, Suclg1, Synj2, Sypl1, Tcf4, Tcp1, Tdrd7,
Tfam, Tfrc, Tie1, Timm23, Timm44, Tjp1, Tle5, Tmem134, Tmem14c, Tmem256, Tmem38a, Tmem65, Tnni3, Tnnt2, Tpd52l1, Tpp1, Trak1, Trappc13, Trim35, Tsc2, Tspan12, Ttn, Ucp2, Uqcrc2, Usp14,
Vdac2, Vps29, Yaf2, Ywhah, Zdhhc4, Zfp36l2

Down-regulated or lower (319):
Abhd8, Abi1, Acot13, Acta1, Acvrl1, Adam15, Adora3, Adss2, Akr1a1, Akt2, Anxa1, Aoc3, Aqp7, Arf4, Arf5, Arl8b, Armc10, Asic3, Atp5f1d, Atp5mc1, Atp5mc2, Atp5mf, Baat, Babam1, Banf1,
Bgn, Bnip1, Bri3, Bsg, Btf3, Btg2, C1qb, C1qbp, C1qc, Casq1, Cav3, Cavin1, Cavin3, Ccn2, Ccn3, Ccnd2, Ccng1, Cdv3l1, Cfap20, Chd4, Chordc1, Churc1, Ckm, Cnn1, Col14a1,
Col1a1, Col4a5, Col5a1, Col6a1, Col6a3, Copb2, Cops9, Cox7a2l, Cox8b, Cryab, Csrp1, Csrp3, Cstb, Cyp51, Ddx27, Decr1, Dennd5a, Depp1, Dhdds, Dnpep, Dstn, Dynll1, Eci3, Eef1b2, Eef1g,
Ehd1, Ehd2, Ehd4, Eif3g, Eif3h, Eif5, Eln, Enc1, Esam, Esd, Fam111a, Fam162a, Fblim1, Fbln5, Fgl2, Fhl1, Fhl2, Flna, G0s2, Gabarap, Gadd45a, Gbe1, Gda, Ghdc, Glul,
Grpel1, Gsta2, Guk1, Hand1, Hcfc1r1, Hectd1, Hk1, Hmga2, Hmgb1, Hmgn1, Hprt1, Hspa5, Hspa8, Hspe1, Ibsp, Id3, Ifrd1, Immt, Inpp5a, Itga7, Itga8, Itgb1bp2, Jtb, Kank1, Katnbl1,
Kcnj8, Kgd4, Khdc4, Kmt2b, Kmt5c, Lmcd1, LOC685548, LOC690109, Lrp1, Lrrfip1, Ltap1, Ltbp4, Lum, Macrod1, Maf1, Mcrip2, Med1, Mfap5, Mfge8, Mgp, Micos10, Mrpl15, Mrpl18, Mrpl41, Mrpl45,
Mrps14, Mrps25, Mrps30, Mrps35, Mrps5, Mrps7, Msrb1, Mxd4, Myh11, Myl3, Nap1l4, Ndufa10l1, Ndufa3, Ndufa5, Ndufaf3, Ndufaf8, Ndufb7, Ndufb8, Nfib, Nipsnap1, Nlgn2, Nme1, Nme2, Nrep, Nsa2,
Obscn, Pacc1, Palm2akap2, Paqr6, Pcbp1, Pcolce, Pdk4, Pdlim1, Pdlim3, Pecr, Per1, Perp, Pfdn1, Pfdn5, Pgam1, Pgap6, Phlda3, Pklr, Pla2g5, Plaa, Plpp7, Pmp22, Pmvk, Pnpla2, Postn,
Ppa1, Ppif, Ppp1ca, Ppp2ca, Psma2, Psma4, Psma6, Psmb2, Psmb3, Psmd3, Psme2, Ptgis, Ptp4a3, Ptpn11, Pts, Pxmp2, Rab5if, Rab6a, Rack1, Raly, Rangrf, Rarres2, RGD1561181, Rnase4, Rnasek,
Rnps1, Rock2, Rpl10, Rpl10a, Rpl12, Rpl21, Rpl23, Rpl32, Rpl39, Rpl6, Rps11, Rps15, Rps17, Rps3a, Rps6, Rps8, Rpsa, Rraga, S100a4, Scn7a, Scp2, Sec11a, Selenof, Serpinh1, Serpini2,
Sert1, Sertad1, Sgcb, Sh3bgr, Shisa5, Shmt2, Slc2a4, Slc4a1ap, Slpi, Smim3, Smim7, Smyd2, Snrpb, Snw1, Sod2, Sorbs2, Sparc, Spink8, Srgn, Srsf5, Stard7, Stip1, Sulf2, Sumo3, Tagln,
Tagln2, Tbca, Tceal8, Tgfb3, Timm10, Timm17a, Timm21, Timm8a1, Tln1, Tln2, Tmcc2, Tmem11, Tmem50b, Tnfrsf12a, Tnni3k, Tob2, Tpm1, Tpm2, Trim72, Tsc22d1, Tsc22d4, Tsen34, Tubb4b, Txn1, Txnip,
Ubxn6, Ugp2, Unc50, Uqcc2, Uqcrh, Urm1, Usf2, Usp5, Vdac3, Vegfa, Vegfb, Vkorc1, Vps51, Wdr1, Wdr18, Wsb2, Ybx3, Zeb1, Zfp36l1
